Screen: Increased resistance to virus in HEK293T/ACE2, Virus: HCoV-OC43 (Human coronavirus OC43) 0.01 MOI
Species: Homo sapiens
Database: BioGRID ORCS
Description: A genome-wide CRISPR screen was carried out in HEK293T-hACE2 cells to identify host factors required for HCoV-OC43 infection.|(File 8 HEK-OC43 _Reinfect-MOI-0.01-32d: MAGeCK HEK293T-Ace2 results for HCoV-OC43 reinfection at MOI 0.01 for 9 extra days, 32 days total)
Cells: HEK293T/ACE2 (Embryonic Kidney Cell Line)
Setup: Virus Exposure, 23 Days, Virus: HCoV-OC43 (Human coronavirus OC43) 0.01 MOI
Phenotype: response to virus
Library: Brunello (human) (CRISPRn, knockout, Cas9)
Format: Pool, positive selection
Genes scored: 19114
Analysis: MaGeCK
Hit criterion: Score.1 (FDR) < 0.25
Study: Grodzki M (2022), PMID 35086559

Hits (95):
- VMP1 (vacuole membrane protein 1): FDR 0.000291
- CCZ1B (CCZ1B vacuolar protein trafficking and biogenesis associated): FDR 0.000291
- TMEM41B (transmembrane protein 41B): FDR 0.000291
- MDH1 (malate dehydrogenase 1): FDR 0.000291
- SMARCB1 (SWI/SNF related BAF chromatin remodeling complex subunit B1): FDR 0.000291
- ADNP (activity dependent neuroprotector homeobox): FDR 0.000291
- SLC35D1 (solute carrier family 35 member D1): FDR 0.000291
- SMARCA4 (SWI/SNF related BAF chromatin remodeling complex subunit ATPase 4): FDR 0.000291
- WDR81 (WD repeat domain 81): FDR 0.000291
- CCZ1 (CCZ1 vacuolar protein trafficking and biogenesis associated): FDR 0.000291
- TMED10 (transmembrane p24 trafficking protein 10): FDR 0.000291
- TAPT1 (transmembrane anterior posterior transformation 1): FDR 0.000291
- SLC35B2 (solute carrier family 35 member B2): FDR 0.000291
- NXPE3 (neurexophilin and PC-esterase domain family member 3): FDR 0.000291
- SLC35A1 (solute carrier family 35 member A1): FDR 0.000291
- GABPB1 (GA binding protein transcription factor subunit beta 1): FDR 0.000291
- C1GALT1 (core 1 synthase, glycoprotein-N-acetylgalactosamine 3-beta-galactosyltransferase 1): FDR 0.00223
- TXN (thioredoxin): FDR 0.00223
- ANO9 (anoctamin 9): FDR 0.00223
- WDR91 (WD repeat domain 91): FDR 0.00307
- CASD1 (CAS1 domain sialic acid O acetyltransferase 1): FDR 0.00323
- SUCO (SUN domain containing ossification factor): FDR 0.00323
- PHRF1 (PHD and ring finger domains 1): FDR 0.00351
- SLC39A9 (solute carrier family 39 member 9): FDR 0.00772
- DOCK5 (dedicator of cytokinesis 5): FDR 0.00819
- CRACR2B (calcium release activated channel regulator 2B): FDR 0.0134
- GET4 (guided entry of tail-anchored proteins factor 4): FDR 0.0196
- TRAF3IP2 (TRAF3 interacting protein 2): FDR 0.0217
- KRTAP5-7 (keratin associated protein 5-7): FDR 0.0233
- RAB7A (RAB7A, member RAS oncogene family): FDR 0.0235
- IFITM3 (interferon induced transmembrane protein 3): FDR 0.0264
- TM9SF3 (transmembrane 9 superfamily member 3): FDR 0.0264
- SIGIRR (single Ig and TIR domain containing): FDR 0.0264
- IFITM2 (interferon induced transmembrane protein 2): FDR 0.0264
- TMED2 (transmembrane p24 trafficking protein 2): FDR 0.0264
- DOK2 (docking protein 2): FDR 0.0264
- YBX3 (Y-box binding protein 3): FDR 0.0264
- INPP5K (inositol polyphosphate-5-phosphatase K): FDR 0.0291
- GET3 (guided entry of tail-anchored proteins factor 3, ATPase): FDR 0.0298
- ARID1A (AT-rich interaction domain 1A): FDR 0.0414
- NLRP10 (NLR family pyrin domain containing 10): FDR 0.0414
- EXT2 (exostosin glycosyltransferase 2): FDR 0.0474
- SLC4A11 (solute carrier family 4 member 11): FDR 0.0501
- GET1 (guided entry of tail-anchored proteins factor 1): FDR 0.0547
- SEC61B (SEC61 translocon subunit beta): FDR 0.0623
- LASP1 (LIM and SH3 protein 1): FDR 0.0627
- TRIM6-TRIM34 (TRIM6-TRIM34 readthrough): FDR 0.0631
- PTAR1 (protein prenyltransferase alpha subunit repeat containing 1): FDR 0.0631
- ITGB8 (integrin subunit beta 8): FDR 0.0645
- SCARA5 (scavenger receptor class A member 5): FDR 0.0803
- OR52B2 (olfactory receptor family 52 subfamily B member 2): FDR 0.0812
- KMT2D (lysine methyltransferase 2D): FDR 0.0944
- CAMLG (calcium modulating ligand): FDR 0.0954
- POU2F3 (POU class 2 homeobox 3): FDR 0.11
- SCGB1C2 (secretoglobin family 1C member 2): FDR 0.11
- IRF7 (interferon regulatory factor 7): FDR 0.11
- IFITM1 (interferon induced transmembrane protein 1): FDR 0.11
- KRTAP5-6 (keratin associated protein 5-6): FDR 0.11
- VPS16 (VPS16 core subunit of CORVET and HOPS complexes): FDR 0.11
- ABCB6 (ATP binding cassette subfamily B member 6 (LAN blood group)): FDR 0.11
- PACSIN3 (protein kinase C and casein kinase substrate in neurons 3): FDR 0.11
- PERM1 (PPARGC1 and ESRR induced regulator, muscle 1): FDR 0.11
- PANO1 (proapoptotic nucleolar protein 1): FDR 0.113
- SMARCC1 (SWI/SNF related BAF chromatin remodeling complex subunit C1): FDR 0.136
- RMC1 (regulator of MON1-CCZ1): FDR 0.136
- EDC4 (enhancer of mRNA decapping 4): FDR 0.136
- LTBP4 (latent transforming growth factor beta binding protein 4): FDR 0.136
- DNAH9 (dynein axonemal heavy chain 9): FDR 0.139
- COMMD4 (COMM domain containing 4): FDR 0.144
- OR4S1 (olfactory receptor family 4 subfamily S member 1): FDR 0.149
- VEZF1 (vascular endothelial zinc finger 1): FDR 0.149
- BTNL9 (butyrophilin like 9): FDR 0.149
- VPS11 (VPS11 core subunit of CORVET and HOPS complexes): FDR 0.15
- RASSF7 (Ras association domain family member 7): FDR 0.15
- VPS18 (VPS18 core subunit of CORVET and HOPS complexes): FDR 0.151
- XYLT2 (xylosyltransferase 2): FDR 0.151
- OR10J3 (olfactory receptor family 10 subfamily J member 3 (gene/pseudogene)): FDR 0.152
- CLMB (calcimembrin): FDR 0.157
- MAST4 (microtubule associated serine/threonine kinase family member 4): FDR 0.167
- DAAM1 (dishevelled associated activator of morphogenesis 1): FDR 0.167
- TXNRD1 (thioredoxin reductase 1): FDR 0.168
- SPHK1 (sphingosine kinase 1): FDR 0.186
- BSPRY (B-box and SPRY domain containing): FDR 0.187
- CYB5D1 (cytochrome b5 domain containing 1): FDR 0.187
- NDUFS3 (NADH:ubiquinone oxidoreductase core subunit S3): FDR 0.187
- VPS29 (VPS29 retromer complex component): FDR 0.187
- C5AR2 (complement C5a receptor 2): FDR 0.188
- SLC25A22 (solute carrier family 25 member 22): FDR 0.222
- VAC14 (VAC14 component of PIKFYVE complex): FDR 0.236
- TSPAN32 (tetraspanin 32): FDR 0.237
- PLPP4 (phospholipid phosphatase 4): FDR 0.237
- NR5A1 (nuclear receptor subfamily 5 group A member 1): FDR 0.237
- FOXL2 (forkhead box L2): FDR 0.24
- HSD17B1 (hydroxysteroid 17-beta dehydrogenase 1): FDR 0.25
- BET1L (Bet1 golgi vesicular membrane trafficking protein like): FDR 0.25
